# CPC008 MCF7 6H-ncgc00241726-01-10.0

Organism: Homo sapiens
Source: Enrichr library LINCS L1000 Chem Pert
Set type: genes differentially expressed after treatment with a drug or compound
Resource: https://clue.io/

Up-regulated or higher (37):
ADAP2, ADH5, ALPG, ANK2, ARRB2, ASGR1, B3GALT1, CEP68, CHD7, CLU, CNDP2, COPS3, COPS8, CORO1A, CRB1, DEGS1, DLAT, DPM2, DPP3, ENSA, EXO5, GRWD1, IFT122, KCNAB1, KRIT1,
KRT31, LHCGR, MELK, MIA2, NOX4, PGRMC1, PLS1, PYCR3, RAD50, TAPBPL, TMED10, ZNF91

Down-regulated or lower (31):
- CAB39 (calcium binding protein 39)
- ITGA8 (integrin subunit alpha 8)
- HS3ST3A1 (heparan sulfate-glucosamine 3-sulfotransferase 3A1)
- CEP57 (centrosomal protein 57)
- SGCB (sarcoglycan beta)
- COL4A3 (collagen type IV alpha 3 chain)
- KCNJ5 (potassium inwardly rectifying channel subfamily J member 5)
- CALM1 (calmodulin 1)
- WASHC4 (WASH complex subunit 4)
- ALMS1 (ALMS1 centrosome and basal body associated protein)
- UGDH (UDP-glucose 6-dehydrogenase)
- HEMK1 (HemK methyltransferase 1, mitochondrial release factors N(5)-glutamine)
- DENR (density regulated re-initiation and release factor)
- GDPD5 (glycerophosphodiester phosphodiesterase domain containing 5)
- ADAMTS8 (ADAM metallopeptidase with thrombospondin type 1 motif 8)
- BMAL1 (basic helix-loop-helix ARNT like 1)
- FAM13A (family with sequence similarity 13 member A)
- CCNB2 (cyclin B2)
- CCDC40 (coiled-coil domain 40 molecular ruler complex subunit)
- DNAH3 (dynein axonemal heavy chain 3)
- ALDOB (aldolase, fructose-bisphosphate B)
- ETAA1 (ETAA1 activator of ATR kinase)
- ASPH (aspartate beta-hydroxylase)
- PLEKHH3 (pleckstrin homology, MyTH4 and FERM domain containing H3)
- ASIC2 (acid sensing ion channel subunit 2)
- FASTKD5 (FASTK mitochondrial RNA regulator 5)
- APOOL (apolipoprotein O like)
- CPNE6 (copine 6)
- FLJ13224 (uncharacterized LOC79857)
- CSNK1A1 (casein kinase 1 alpha 1)
- PPIL2 (peptidylprolyl isomerase like 2)
